CPC005 PC3 6H-geldanamycin-10.0
Homo sapiens, Enrichr library LINCS L1000 Chem Pert

Set type: genes differentially expressed after treatment with a drug or compound
Resource: https://clue.io/

Up-regulated or higher (87):
OSER1, SNX6, HAX1, CCDC144A, ENSA, PHGDH, POLG2, PLXDC1, MAPKAPK5-AS1, CRTC3, CCL25, GID8, SLC38A7, RFPL2, CASP6, HNRNPH2, PLS1, PLSCR2, ATP11B, PLSCR4, GDI2, SPPL2B, SPINK2, RIMS2, NQO2,
DICER1, EPAS1, RFX1, SOX11, CRISP2, ASGR2, IGHM, SQLE, RPL18, JUN, SLC22A1, SLC38A6, PLXNB1, SNAPC3, EIF1AY, STIMATE, POLR2J, HSPH1, CDH3, CDHR1, SLC30A10, SRGN, GADD45A, SSTR3, SRPK3,
CASP10, ITSN1, EPN2, SLC22A5, CHST5, ATP2B2, HSP90B1, CAPZA2, RPA2, ERC2, ACTN2, SOD2, FRS3, APEH, DNAH9, CRTAP, RNASEH2A, RITA1, C5, SLC29A1, C1orf56, POLR3F, CFAP410, SRC, PLXNA1,
SPN, MELK, HSD17B11, BRCA2, ATP2C1, ERLIN1, CNTN1, POP5, CRY2, PPP1R14B, PODXL, SIKE1

Down-regulated or lower (40):
- IQCC (IQ motif containing C)
- XK (X-linked Kx blood group antigen, Kell and VPS13A binding protein)
- CHP2 (calcineurin like EF-hand protein 2)
- ATF1 (activating transcription factor 1)
- LINC01565 (long independently transcribed non-coding RNA 1565)
- ZNF821 (zinc finger protein 821)
- NOX1 (NADPH oxidase 1)
- PPP1R17 (protein phosphatase 1 regulatory subunit 17)
- ADCK2 (aarF domain containing kinase 2)
- PMPCA (peptidase, mitochondrial processing subunit alpha)
- IREB2 (iron responsive element binding protein 2)
- TM9SF1 (transmembrane 9 superfamily member 1)
- FAM149B1 (family with sequence similarity 149 member B1)
- NR2F6 (nuclear receptor subfamily 2 group F member 6)
- ADAMTS7 (ADAM metallopeptidase with thrombospondin type 1 motif 7)
- DDX27 (DEAD-box helicase 27)
- ADAM22 (ADAM metallopeptidase domain 22)
- IGFBP1 (insulin like growth factor binding protein 1)
- TBC1D13 (TBC1 domain family member 13)
- FEN1 (flap structure-specific endonuclease 1)
- CLEC7A (C-type lectin domain containing 7A)
- ATP2B1 (ATPase plasma membrane Ca2+ transporting 1)
- EIF5A (eukaryotic translation initiation factor 5A)
- ID3 (inhibitor of DNA binding 3)
- BBIP1 (BBSome interacting protein 1)
- ST3GAL6 (ST3 beta-galactoside alpha-2,3-sialyltransferase 6)
- HUNK (hormonally up-regulated Neu-associated kinase)
- ID4 (inhibitor of DNA binding 4)
- XPNPEP2 (X-prolyl aminopeptidase 2)
- ERG28 (ergosterol biosynthesis 28 homolog)
- ITGB3 (integrin subunit beta 3)
- NSUN6 (NOP2/Sun RNA methyltransferase 6)
- RUVBL1 (RuvB like AAA ATPase 1)
- CXCR1 (C-X-C motif chemokine receptor 1)
- RARB (retinoic acid receptor beta)
- FKBP14 (FKBP prolyl isomerase 14)
- SPAG7 (sperm associated antigen 7)
- PNLIPRP2 (pancreatic lipase related protein 2 (gene/pseudogene))
- DKK3 (dickkopf Wnt signaling pathway inhibitor 3)
- CDK19 (cyclin dependent kinase 19)
